Organism: Homo sapiens
Source: Enrichr library LINCS L1000 Chem Pert Consensus Sigs
Set type: genes differentially expressed after treatment with a drug or compound
Resource: https://maayanlab.cloud/sigcom-lincs/#/Download

Up-regulated or higher (249):
ATP2C1, DPY19L4, MAP3K5, DCTN4, SMARCA4, B4GALT6, ATF1, PRDX3, GNG12, TPI1, CAPN3, ZDHHC11, DES, FGFR3, ITGA6, USP22, TNNT1, TAF1D, PFKM, FOLR1, PTDSS1, S100A9, IKZF1, PPBP, CSE1L,
NUP50, CLTC, CYFIP1, PHLDA1, GAMT, MN1, SCRN1, MAGED1, NT5E, BCHE, CD34, SERINC5, TSPAN7, NCALD, RTP4, ABCC5, GALNT7, UBE2S, SMC1A, SMARCC1, GLIPR1, KRR1, ABAT, TMEM97, FYB1,
RNF128, ANKS1A, DTL, LGALS3BP, DNTT, ATXN10, AHSG, GALNT11, PIK3C2B, ADD3, LAMB1, PUDP, DCK, ZNF264, DLD, MANSC1, IMPDH2, CHP1, GINS1, SORD, MICALL1, GLDC, MAPK1, DNAJA3, HEY1,
WSB2, TSPAN8, FJX1, MSLN, GPRC5C, UBE3C, ENC1, TSPYL1, MAP7, WT1, CCND1, PCLAF, CDK14, NUDT11, NOTCH2, PGAM1, MSANTD2, TPM2, TSEN34, EHBP1, TRAP1, PDGFC, ANXA10, PPP1R12A, G3BP1,
C7, F2RL1, JADE2, PROM1, SERPINB6, ADA, MYOF, COBL, HAMP, VAPB, IFIT1, ME2, GRB7, ZNF551, COMT, ATP2B4, ID1, ITIH3, ZYX, MKI67, HP, BTN3A2, TCF21, AGPAT1, TRH,
RRP8, NGRN, RBM34, GSTO1, RRM2, CDC25B, CA2, CDK6, ABCC4, DLK1, CALD1, PURA, TENT5A, CPOX, PRKCA, CYP3A5, MRPS30, RACGAP1, HERC6, NDUFA3, TCF12, LDHB, BICD1, HNRNPA1, CCNA2,
RNF125, PAK1, LARP4, ZNF106, SFRP1, APOA2, NR2F2, NME4, HIC2, ID4, LEF1, TFF1, FLNA, TRIM14, IL1RAP, RASGRP1, MBOAT7, PCTP, SNX10, JMJD6, KCNF1, PJA2, COPS7A, CNOT4, MXRA7,
RPS26, MYH10, HTR2B, PRC1, PLCB1, EIF5A, TIMELESS, CYP4F3, HDHD5, ETS2, SACS, ASXL2, CLNS1A, GTPBP8, ALDH18A1, TNFRSF21, VDAC1, UTP18, RBP1, LAPTM4B, PIP4K2B, TBC1D4, COQ8A, SOCS2, FXYD3,
GNAQ, LY6E, CD44, ZNF586, CUL4B, BEX3, ECI2, VPS28, BCL11B, UNC119B, MRTFB, NF2, FAM3C, HHEX, CLEC11A, RAB4A, RSRP1, SVIL, ACTN1, TLE4, DCTD, PPAT, GALNT12, CEACAM6, NRGN,
ERLIN1, TNFSF4, LIG1, ANXA6, ALDH5A1, UTP14A, AKAP7, MACF1, CYP2C8, PCCB, IGFBP2, ADAM9, SF3A1, SATB2, DDX60, NETO2, GUCY1A1, CANT1, SORL1, ABHD10, TARBP1, PAICS, SERPINE2, PRAME

Down-regulated or lower (244):
TPSAB1, KRT14, OPTN, KLF9, CA4, CAPG, MMP12, ARHGAP32, CDKN1A, FADS3, ASS1, TWIST1, EFHD1, CLGN, MT1F, MMP3, NDRG4, CADM1, BTG1, PIP, KRT17, CHI3L1, APH1A, PDZRN3, SCGB2A2,
CYB5R2, FUT8, DBI, PSEN1, PEG10, CHAC1, KDM5D, MT1E, COL9A2, MARCKS, PTGS2, IL17RB, GRN, RELB, PLK2, DUSP2, TAGLN2, EIF1AY, HSPA1A, SUPV3L1, CYB5A, DNAJB2, FLG, INHBB, POU2AF1,
NEBL, STC2, TMSB15A, KYNU, SELENOP, ANOS1, CD37, CDSN, MFAP3L, GADD45B, COX7A1, RTN1, MT1G, SIX1, G0S2, TIMM9, ANK3, SNAP25, ALDH1A1, CXCL13, MT1H, HNMT, CLCN4, RELN, SEL1L3,
SCD, DACT1, CRISPLD2, IER5, SFRP4, GPC3, RBPJ, TNFAIP2, CCL18, BMP5, MAB21L2, SLC26A3, RPS4Y1, SCPEP1, TNFRSF17, CRK, DIXDC1, ASPA, DDX3Y, CALML5, PTN, SGCE, IL11, MYO1E, HOXD1,
DNAJB6, GNAI1, HSPA6, PLAAT4, TNMD, TMEM259, VTCN1, COL9A3, FGL2, STMN2, TTLL7, KIF5C, PLPP3, MAN2A1, CA12, CCPG1, LIN37, ARMCX2, TUBA4A, TNS3, MAB21L1, APOD, JUND, FADS1, ZIC1,
TTC39A, COL11A1, G6PD, ABCA12, NMNAT2, SOD2, TUBB2A, AKR1C3, ADA2, MKNK2, ACTR10, CCNG2, AKR1C1, TAGLN3, FOSB, SH3GLB2, EIF5B, IRAK3, MFAP5, NCSTN, ZNF423, BSG, IL6, CXCL14, PLIN1,
FABP7, ADIPOQ, PMM2, GCH1, HPCAL1, CXCL9, KLF4, EPHA3, PLVAP, HMOX1, CD79A, DDIT4, OSBPL10, PSAP, ALDH2, CD9, P2RY14, ITGAV, NAT1, SLC38A1, CYP1B1, SETBP1, SIX2, CRABP1, GNA11,
ICAM1, AKR1C2, ZNF91, DDIT3, CCN2, NPC1, KIF1A, CHFR, SULF1, SYT11, KCNK12, BMP2, CTSK, NFIB, DCN, TBC1D9, LITAF, CGRRF1, DNAJB1, RNF167, PLAAT3, ADAMDEC1, BCL6, CEBPB, GLA,
CRIP1, BANK1, IL1B, RBP4, SIRT3, TLR4, PELI1, RIMS3, KRT7, TSPAN15, CHGB, SNX7, CPA3, TIMP4, PTGDS, MT1HL1, IFI30, MT2A, GCG, EMP2, CCL4, JCHAIN, SLC7A5, CCL20, ADCY2,
SEMA4C, ACKR3, CHMP1B, HERPUD1, TUBB2B, CIDEC, UCP2, DEPP1, PIGR, KLF5, SPINT2, EIF2AK3, SPINK1, MT1X, BCL3, CYP26B1, FABP4, HPGD, PRKCD

Set: Azasetron
